Gene list: CPC001 PC3 24H-cyclosporine-10.0
Species: Homo sapiens
Database: Enrichr library LINCS L1000 Chem Pert
Set type: genes differentially expressed after treatment with a drug or compound
Resource: https://clue.io/

Up-regulated or higher (135):
CPA4, CDH3, FSCN1, DRD2, EZH1, CHRM3, CNTN1, ACTL7A, DSE, ADH5, APOE, PCK2, CAPG, FOXF1, MAIP1, PLS1, APEX1, RBKS, CACNA1D, HS2ST1, ARHGEF18, PRKAG2, BTF3P11, CABP5, KCNK5,
ASRGL1, GRM4, DST, GTSE1, NOP14-AS1, PRKCI, AP3S2, MSX1, FERMT2, ANXA2P2, MVB12B, HSD17B11, EPOR, AKAP13, ADCY2, DCAF10, C2CD5, APEH, WASHC3, CAV2, CALM1, EI24, ARID5A, H4C1, ITGA4,
EPN2, PTK2B, TRAPPC3, PLCE1, LOXL1, TJAP1, LINC03124, PRPH, CRH, BRD3OS, H2BC8, IGHM, CEP76, CDHR1, HEMK1, FBXO9, CCL25, APOOL, ARID4B, COQ8B, COPS8, SDHAF3, KDM3A, CDC14A, CROCC,
CYP2W1, RPA2, GDI2, DYNC2LI1, ANP32A, DYNC1LI2, FTSJ1, PTGDR, COL1A1, MLEC, SMC1A, SNCA, C5, FBXL6, GRID2, EXOSC4, ALDH3A2, AKR1C2, FOXC2, ERLIN1, DTL, NOSIP, MNAT1, POLE2, NRG1,
GRIN1, DMRT1, UBQLN2, UBE2C, CBLL1, POLD4, RBM15B, FOXRED2, TRAP1, CHCHD7, IGF1R, KLHL9, CCDC144A, RFC5, PHKB, PCDH7, IMPDH1, DNMT3L, JUN, COL8A2, FCAR, STXBP2, ALDH1L1, ABR, KLHL26,
ANXA2P1, DAPK1, FUT1, UNC93B1, TAX1BP1, DNAH9, ANG, L1CAM, ETV2, FOXE1

Down-regulated or lower (117):
CDC14A, NENF, ATP8B4, PTPRC, ATP5MJ, EIF4G1, CASK, PSME2, C19orf53, CADM4, AP1M2, GTF2A1, EGFR, CNOT2, CD47, MYO1F, APC2, EPS8L2, JMJD6, CYP2C9, STAT5B, CES3, DCAKD, SACK1E, HMGCS1,
CHRNA4, B4GALT7, ANKRD12, DAXX, COL4A6, OXCT1, GRN, SPAG7, MYL9, DNASE1L1, CETP, GUCY1A2, CDC123, CR2, AMH, ARHGEF40, ACTB, DLX4, HADHA, KIF14, GHR, GPLD1, CENPA, CDC16, CCND3,
ELMO1, ASNS, H2BC9, CD6, DEGS1, ANKLE2, ACTR5, ARL1, EIF4EBP1, APAF1, H1-1, ALOX12, WASF3, STK25, COX5B, RPN1, CDH18, ADAM5, DNAJC1, RAI14, EED, ASB1, GFI1B, GMIP, FERMT2,
USP7, LYRM1, NTRK2, DDOST, FGFR3, COX6A1, GNAS, ZC2HC1C, CCDC92, TRAM2, DUSP3, AGK, IKBKE, TERF2IP, AAK1, CNOT4, GMPR2, H2AZ2, DBN1, CFLAR, ASB8, AP4S1, H2AC8, EGFL6, LSR,
CDKL5, TGFBR2, EPX, KIFBP, GPX7, ELP5, FUBP1, FRAT2, H2AC4, CIC, COL5A1, BMP1, H2AC6, BCAR3, CD84, ALOX12B, FXYD3
